Gene list: LJP005 MCF7 24H-torin-2-10
Species: Homo sapiens
Database: Enrichr library LINCS L1000 Chem Pert
Set type: genes differentially expressed after treatment with a drug or compound
Resource: https://clue.io/

Up-regulated or higher (195):
ABCC3, ADM, AKAP13, AKAP8, ASAP2, ASNS, ATF3, ATF4, BAG1, BAG6, BCL3, BHLHE40, BRD2, BRD4, BTG1, C1R, CAPN3, CARS1, CBLB, CCL18, CCNB1IP1, CCNL1, CCNL2, CEACAM6, CHKB,
CHN1, CLK3, CLK4, COCH, COLEC12, CPNE1, CROCCP2, CTSA, CXCL8, CYLD, DDIT3, DDIT4, DDX42, DEPP1, DUSP1, DUSP4, DUSP5, ECPAS, EFNA1, EIF1, EIF3D, EIF4B, ELANE, ERCC5, F5,
FNBP4, FOXO4, FXR1, GABARAPL1, GADD45A, GADD45B, GBP2, GCC2, GDF15, GFUS, GOLGA8A, GOLGA8B, GOLGB1, GPM6B, GPNMB, GSDMB, H2AC8, H2BC8, HBP1, HECA, HES1, HLA-E, HMOX1, HNRNPD, HNRNPDL,
HOOK2, HSD17B11, HSPA6, IFRD1, IGF2BP3, IGFBP2, INAVA, IRF9, IRS2, ISG20, ITPR3, JMJD6, JUN, JUNB, JUND, KDM3A, KDM5A, KDM5B, KHDRBS1, KLF10, KLF4, KLF5, KLF6, KLF7, KLHL24,
KTN1, LAMA3, LETMD1, LOC388796, LOC399491, MAFF, MARF1, MCOLN1, MKRN1, MS4A3, MSLN, MVP, MX1, MX2, MXI1, MYLIP, N4BP2L2, NACA, NAXD, NDRG1, NEAT1, NFIL3, NFKBIA, NPIPA1, NPTX2,
NR4A1, NR4A2, NUPR1, OGA, OPTN, OSER1, PARP6, PIK3IP1, PILRB, PKD1P1, PLIN2, PNRC1, POLR1D, PPP1R15A, PRKRIP1, PRRC2C, PSPC1, PTPN2, RALGDS, RAP1GAP, RBM5, RELB, RIGI, RIOK3, RND3,
RNMT, RPL36, RRAGC, RRAGD, RSRC2, S100P, SAT1, SDCBP, SERPINF1, SETD5, SH3YL1, SLC2A3, SLC6A15, SNHG32, SRRM2, SRSF7, SST, ST6GALNAC2, STX1A, TAF1D, TARBP1, TBC1D15, TBC1D8, TDRD7, TEX10,
TGM2, TIPARP, TMEM140, TMEM45A, TMEM87A, TNFRSF21, TRA2A, TSC22D3, TSPAN8, VAT1, WDR45, WIPI1, WSB1, YJU2B, YPEL5, ZFP36, ZNF292, ZNF767P, ZNF91, ZSWIM8

Down-regulated or lower (145):
ABAT, ABCC6, ABCD3, ADAM9, ADH5, ADIRF, ANP32E, ARHGDIB, ASF1B, ATP5IF1, ATP5MC1, BDH1, BRCA1, CAPN1, CAV2, CCNA2, CCND1, CCND2, CD24, CDC25A, CDC45, CDC6, CDCA4, CDK1, CDK2,
CEBPA, CKB, COL5A1, COMMD8, COX11, CRYBG1, CX3CR1, DBI, DCK, DCTPP1, DCXR, DHFR, DSCC1, DTL, EBP, ECI2, EFHD1, EID1, ELAVL1, ENO1, EPB41L2, ESR1, FAH, FEN1, GALE,
GASK1B, GINS1, GINS2, GJA1, GTF2A2, H2AX, HNRNPA0, HOPX, HPRT1, HSPA8, HSPB8, KANK2, LAGE3, LAT2, LDHB, LGALS1, LMNB1, LMNB2, LMO2, LOXL1, LTF, MAD2L1, MAOB, MCAM, MCM10,
MCM2, MCM3, MCM4, MCM5, MCM6, MGAT2, MREG, MRPL12, MRPS14, MYBL1, MYBL2, MYCBP, NAT1, NBN, NDP, NDRG2, NDUFAB1, NPY1R, NR2F2, OIP5, PAICS, PBK, PCLAF, PCNA, PGAM1,
PGK1, PIK3R1, PODXL, POLE2, POLR3K, POSTN, PPP1R3C, PRDX3, PXMP2, RAD51C, RANBP1, RPA3, RRM2, SAC3D1, SALL2, SELENOT, SERPINA1, SKP1, SKP2, SMCO4, SNRNP25, SNX10, SORL1, SPC25, SPP1,
SRSF9, SUB1, SUV39H1, TFDP1, TFRC, THAP11, TIMM8B, TK1, TMEM14A, TMEM47, TMX1, TPD52L1, TUBB, TYMS, UBR7, UQCR10, VRK1, WNT5A, ZNF185, ZWINT
